Organism: Homo sapiens
Source: Harmonizome dataset LINCS L1000 CMAP Signatures of Differentially Expressed Genes for Small Molecules
Set type: small molecule perturbation
Association: gene-small molecule associations by differential expression of gene following small molecule perturbation
Measurement: gene expression by L1000 assay

Increased expression (56):
SPOCK1, NCF2, FHL1, SCGB2A1, TPD52L1, PPP1R3C, DHRS3, KRT18, CCN2, GSN, CEMIP, EEF1A2, RGS2, SCGB1D2, ARNT2, DEPP1, TGM2, LGALS1, ADGRG6, AMIGO2, TCTA, CD55, CALR, 1060P11.3, PLIN2,
CDC42, LIMCH1, CIRBP, AKR1C3, KRT8, TFRC, MGLL, SLC1A1, FADS1, RHOB, TP53I3, XIST, TUBB2A, SYNM, RCAN1, ABLIM1, KRT7, TM4SF1, MCAM, HBB, SRGN, GPRC5B, LAPTM5, AGTR1, SERPINB9,
HSD17B6, S100A4, EXT1, CTSZ, PALLD, GDF15

Decreased expression (21):
- ADD3 (adducin 3)
- AUTS2 (activator of transcription and developmental regulator AUTS2)
- BLCAP (BLCAP apoptosis inducing factor)
- CA12 (carbonic anhydrase 12)
- CCND2 (cyclin D2)
- CETN2 (centrin 2)
- CHL1 (cell adhesion molecule L1 like)
- COL5A2 (collagen type V alpha 2 chain)
- EDNRA (endothelin receptor type A)
- ENC1 (ectodermal-neural cortex 1)
- FLRT2 (fibronectin leucine rich transmembrane protein 2)
- IFITM1 (interferon induced transmembrane protein 1)
- IFT57 (intraflagellar transport 57)
- MSRB1 (methionine sulfoxide reductase B1)
- MTA1 (metastasis associated 1)
- NRN1 (neuritin 1)
- PLTP (phospholipid transfer protein)
- PPP2R5E (protein phosphatase 2 regulatory subunit B'epsilon)
- SLC5A3 (solute carrier family 5 member 3)
- TCF4 (transcription factor 4)
- TLCD3A (TLC domain containing 3A)

Gene set: BRD-K71303366_-666_A375_6.0_h_10.0_um
